Organism: Mus musculus
Source: Enrichr library HDSigDB Mouse 2021
Set type: gene signatures collected for Huntington's disease research
Resource: https://www.hdinhd.org/

Genes (98):
Alk Arl4c Arl5a Arx Capza1 Cds2 Cebpb Cfap298 Chn2 Chrd Clmp Col19a1 Cyth3 Dgkz Dlx1 Dlx2 Dlx5 Dlx6 Dnajc30 Dpp6 Dusp10 Elovl5 Epb41l2 Epha4 Eps8
Fam181b Foxp1 G0s2 Galnt16 Gfpt2 Golm1 Grip1 Hapln1 Hbegf Hbp1 Hcn3 Heatr1 Igbp1 Kcnip1 Kcnj9 Klf9 Lingo1 Mapk11 Mettl8 Mmd Mtss1 Npy Nrp1 Nvl Nxph1
Pacrg Pag1 Pank1 Pclo Pip5k1a Pkp2 Pmepa1 Ppp1r14bl Ppp2r5a Ppp3cb Prkx Prss12 Ptgs1 Pthlh Rdx Rgs19 Rgs7 Ripor1 Serpini1 Sh3bp5 Sh3gl2 Skil Slc7a4 Smc5 Socs5
Sorbs1 Sox2 Sox6 Speg Spock3 Spon1 Sptbn2 Srr Sst Stau2 Stx6 Sult2b1 Tmem109 Tmem176a Tmem176b Tox Tspan2 Unc13b Vstm2a Wif1 Wnt5a Xpr1 Zfp91

Gene list: Telencephalic Interneuron Gene Module PMID19638972
Study: PMID:19638972
